Gene list: CPC001 HA1E 6H-ag 825-10.0
Species: Homo sapiens
Database: Enrichr library LINCS L1000 Chem Pert
Set type: genes differentially expressed after treatment with a drug or compound
Resource: https://clue.io/

Up-regulated or higher (51):
- ADRA1A (adrenoceptor alpha 1A)
- AOX1 (aldehyde oxidase 1)
- ARL6IP1 (ARL6 interacting reticulophagy regulator 1)
- ASGR2 (asialoglycoprotein receptor 2)
- ATP2B2 (ATPase plasma membrane Ca2+ transporting 2)
- ATP6V0C (ATPase H+ transporting V0 subunit c)
- CD320 (CD320 molecule)
- CRYGB (crystallin gamma B)
- CRYGC (crystallin gamma C)
- DNTTIP2 (deoxynucleotidyltransferase terminal interacting protein 2)
- DSP (desmoplakin)
- EDA2R (ectodysplasin A2 receptor)
- ELK4 (ETS transcription factor ELK4)
- EPB41L2 (erythrocyte membrane protein band 4.1 like 2)
- EPS8 (EGFR pathway substrate 8, signaling adaptor)
- FBXO7 (F-box protein 7)
- FRMPD4 (FERM and PDZ domain containing 4)
- IL16 (interleukin 16)
- ITGA2B (integrin subunit alpha 2b)
- ITGB3 (integrin subunit beta 3)
- LHX2 (LIM homeobox 2)
- LIMCH1 (LIM and calponin homology domains 1)
- NPBWR2 (neuropeptides B and W receptor 2)
- NR2F6 (nuclear receptor subfamily 2 group F member 6)
- P4HA2 (prolyl 4-hydroxylase subunit alpha 2)
- PDE4DIP (phosphodiesterase 4D interacting protein)
- PGGT1B (protein geranylgeranyltransferase type I subunit beta)
- PLEKHH3 (pleckstrin homology, MyTH4 and FERM domain containing H3)
- PLSCR2 (phospholipid scramblase 2)
- PLSCR4 (phospholipid scramblase 4)
- PLXDC1 (plexin domain containing 1)
- PLXNA1 (plexin A1)
- PMP22 (peripheral myelin protein 22)
- PODNL1 (podocan like 1)
- POLR1HASP (POLR1H antisense, pseudogene)
- PRPF18 (pre-mRNA processing factor 18)
- RARB (retinoic acid receptor beta)
- RFPL2 (ret finger protein like 2)
- RPA1 (replication protein A1)
- RPL18 (ribosomal protein L18)
- RREB1 (ras responsive element binding protein 1)
- SIKE1 (suppressor of IKBKE 1)
- SLC29A1 (solute carrier family 29 member 1 (Augustine blood group))
- SOX11 (SRY-box transcription factor 11)
- SPEN (spen family transcriptional repressor)
- SPINK2 (serine peptidase inhibitor Kazal type 2)
- SPPL2B (signal peptide peptidase like 2B)
- SRGN (serglycin)
- ZNF839 (zinc finger protein 839)
- ZNF84 (zinc finger protein 84)
- ZNRF4 (zinc and ring finger 4)

Down-regulated or lower (23):
AAGAB, ADAMTS7, AFF1, AKR1C1, ASS1, CEP135, COQ8A, CYP2A7, DRAM1, DYRK1B, EPB41L1, GNB1, HAVCR1, HES1, IL17RC, KDM3A, LDOC1, PIN1P1, PTGES, PTPN1, SRCAP, ST7, WASHC3
